K562_GSK-LSD1 2HCl_1µM_24h
Homo sapiens, Harmonizome dataset Sci-Plex Drug Perturbation Signatures

GSK-LSD1 2HCl 1µM perturbation in K562 cell line at 24h timepoint (Sci-Plex)

Set type: drug perturbation
Association: gene-drug perturbation associations by differential expression of gene following drug perturbation
Measurement: gene expression by RNA-seq

Increased expression (500):
SPTBN1, VIM, PKM, BICD1, MACF1, CFAP161, PPP1R9B, EPB41, MAML2, ENO1, SORBS1, TTC28, MYO1D, BMP2K, FAM178B, LYN, IQGAP1, AFF1, RAPGEF1, ZNF609, SSBP3, TIMP1, BRIP1, MED13L, GAB2,
FRYL, STXBP5, DAPK1, CPPED1, NAP1L1, MYO18B, RABEP2, FAM13A, DOCK2, PRKCB, SPTAN1, KIF2A, MGAT5, KIAA1958, DENND4A, LOC112694756, CMBL, ATP2B4, TNFRSF1B, EVI5, ZNF124, CDC42BPA, ANTXR2, STRBP, FLNB,
ASH1L, RPLP1, SQSTM1, AHNAK, LAPTM4B, PI16, PHGDH, TNFAIP8, TLE2, FGD6, AAK1, EXOC6, LRRC8B, PCM1, BSG, RHOH, DMD, SCARB1, LRRFIP1, KRT18, STON2, KRT19, PPM1H, RPLP0, FLT1,
TPM4, RCSD1, KMT2E, GALM, MAP4K3, NR6A1, ITPR2, ASPH, EGLN3, NFIA, UBR5, BIRC6, CD53, CDK13, HSPG2, SSBP2, SNX25, MMP12, NSD2, HECTD4, BACH2, COMT, TET1, EZR, DENND4C,
CLSTN1, SERPINB9, FYB1, SSH1, RAB11FIP1, ADGRB3, ACTG1, CASS4, STX3, HS2ST1, SIPA1L1, KLHL22, ATP2A3, POTEF, KPNB1, KRT8, WDR44, ACSL3, FCHSD2, MYB, PPP1R16B, WNT5B, TOX4, MAPKAPK2, PROCR,
CAMSAP2, USP3, PTPRJ, MAP3K14, SORT1, BNIP3L, TRPV2, FLNA, SNX9, TRAP1, WASF2, RPL5, ARG2, ACVR1, STMN1, TRAPPC8, PPP1R12B, FAM78A, DEK, FBXL13, HMBOX1, GLG1, SDCCAG8, SLC20A1, SLCO2B1,
HNRNPR, CORO2A, ATP6V0B, EPAS1, AMBRA1, PXDN, ERMP1, SMC4, TUBB, TRNAU1AP, GFI1B, ZBTB20, BTBD9, ANXA11, RPS3, CCNY, FAM117A, GMPS, PDIA6, RHOBTB3, IL16, ORAI2, BCLAF1, ITGA5, NIBAN2,
DENND5A, GFOD1, BCL6, FLVCR1, KIF1B, ARID1A, ADGRE2, SND1, RNF216, HIVEP3, EIF3A, NFAT5, SRGAP2C, HDAC7, TMEM41A, PRKCSH, CAVIN1, GTF2IRD1, FTL, PARP4, RSL1D1, VDAC2, ACSM3, PDE7A, IGF2BP1,
QPRT, ZC3HAV1, SPATS2L, SLC23A1, MAP7, ARID3A, ALOX5, SOS2, NCAPG, GPAT3, PLAUR, PARP1, MPZL1, CSMD1, PFN1, CSNK1A1, ACER3, SMURF2, PSMD2, PDXDC1, FCGR2A, KIF13B, DDB1, GALNT6, FKBP14,
MKI67, MYO16, CAPZA1, YPEL1, TEC, EIF3B, UBR3, ZNRF1, EPHB6, MORC3, ARFGEF1, FNBP1, VPS13C, BPTF, PDE8A, TMBIM6, GYS1, P4HA1, PICALM, NUDCD3, DTL, APPBP2, ST7L, CST3, ABCF2,
KMT2A, ATP2B1, VHL, HADHA, RPS6, RIPK1, ANK3, ANXA7, UBXN7, ATM, SKA2, SIMC1, GNPDA1, TPCN1, RPS21, RNF168, SUFU, TLN1, AP3D1, RUNX1, MAP1B, MCM3AP, IMMT, SYNJ2, CNOT2,
NR2F2, CCT5, FN1, CMC4, MYO3B, HOXB4, SUB1, RNF144A, GTF2I, UBE2D2, NECTIN2, PACS1, APOC1, RBMX, SEL1L3, PARD3B, IQSEC2, PHACTR4, RAP1A, ACVR1B, MAPKBP1, ARHGAP1, CHD6, ATP8B1, CMIP,
CAP1, OSBPL8, PRKAR2A, RBFOX2, ARHGAP12, SSB, RPS11, PI4KA, LUC7L, IL13RA1, TLE5, CLIC1, VAMP8, TPX2, VASP, LITAF, STEAP1B, ADCY7, PRPF38B, HNRNPA1, MCAM, RNF43, SLC27A2, PKN1, ANO6,
SUPT20H, IKBIP, SPATS2, SMAP1, COPA, DOCK8, KYNU, TXNDC12, HHEX, CYRIB, OXSR1, CHD9, WDR43, VEZT, ENPP3, WWOX, SKIC3, CALR, CTNNA1, MYO1E, RAB1A, SAMSN1, C6orf89, HELLS, STAT5A,
TRAK1, MIGA2, SNX8, PGPEP1, CEP170, PIGM, STAT3, RPS8, DCP2, SDAD1, GPATCH8, PUM3, VIRMA, ECI1, CERS6, PFKFB4, SERF2, SNTB2, PRKCE, FBXO46, MTMR14, GALNT1, NAV1, GAPDH, SIDT2,
CCDC18, MYO1F, POC1B, PRAME, MRPL13, DCLRE1C, CLCN5, ATP11B, NFE2L1, TATDN3, DEGS1, AP2S1, LEF1, GTF3C4, TXLNA, ATAD5, PPP2R5A, MPZ, NUDT3, MARCHF3, USP8, DDX10, HPCAL1, PRDX1, VAV1,
SMYD2, APLP2, PLIN3, CYREN, APTX, PDE4D, RAB8B, PPP6R3, RNF24, PTPN1, IQGAP2, UBXN8, KIFAP3, NEDD4L, NBPF1, MARK4, SERP1, SLC35F5, OPHN1, ZBTB40, DIAPH1, LTBP4, DSCAM, IL6ST, BLTP2,
LRIF1, ABCA7, DPH5, LYZ, HNRNPF, MIPOL1, SNX27, MRPS23, CD164, GRK3, SUPT6H, DICER1, NEBL, BLCAP, NCOR2, SOX6, CCDC32, ADD3, KIF5B, CRLF3, SFXN4, ELMO1, SLC39A6, ANP32B, TRAPPC11,
TRIM56, TAC4, LGALS1, TNIP1, BTNL9, DHRS3, LDB2, SERPINB1, LYAR, SLC16A1, RCOR3, HNRNPUL1, ARHGEF12, ZNF394, CLASP2, GBP2, SHQ1, XKR3, GIT2, ATOX1, NACA, LIMK2, NFATC3, FCF1, GIPR,
RAB27A, PEX6, VPS35L, ZNF217, C3orf38, CASK, RPS6KC1, FBXW11, MCM3, PAPOLA, BFAR, RPL6, SNX10, MEGF9, CD3D, ITGB1, TSG101, RUNX2, CCDC50, ZNF627, BOD1L1, CTSB, PNPLA2, QSER1, KHSRP

Decreased expression (500):
MUSK SMYD3 CPED1 EXOC4 ABL1 ANK1 NUP214 ARL15 GSE1 AIG1 ZMYND8 CNKSR3 GNAQ FAF1 ELF2 CEP350 EIF2B3 ITFG1 FGF13 CRKL IGF2BP2 ACACA LRBA HBG1 FHIT
TENM1 RHAG ANKRD11 SLC25A37 GART RNF217 RTN4 ANKRD17 CNST EIF4B MTHFR PTK2 MAP3K5 NMU ARID4B TBC1D5 ZCCHC7 CLINT1 LARP4B CNOT10 SUSD1 CCDC88A USP15 RORA WRN
OSBPL9 ST3GAL2 ATAD2B GALNT5 CCDC91 IPO7 ASPM PPP2R5E ZEB2 IMMP2L GABRG3 MCU SIL1 THRAP3 EPS15 ARIH1 MAPK1 UBAC1 NBAS CHD4 BAZ1B ABCC4 KIF14 TFRC LIMS1
ZNF644 CANX CALN1 UVRAG MDN1 DNAJC11 PSMA1 POLK CDC14A GPC5 TMEM135 CENPP MEIS2 KMT2C XPR1 NUP98 SSR1 HBG2 TAF1 PRELID2 AKAP11 CBFA2T3 LRRFIP2 RBM15 NLRP1
LYRM4 GOLGA4 PLEKHA5 ARID1B ALDH1A2 LEPROT MYO9B C1orf159 KIAA0319L MBOAT2 ARFGEF2 HIP1 CHCHD3 PIGU FKBP5 SENP5 FER METTL15 SLC7A11 UBR1 MAN1A1 CNTNAP2 ARB2A GNGT1 G3BP1
FBXO42 MEF2C PPP6R2 ZKSCAN1 SUGP2 DLGAP3 MACC1 GFPT1 ANGPT1 DNPEP ASCC3 CDC73 ACSL4 TPST2 SOS1 NSMCE2 PDCD6IP NAA25 ST3GAL3 NMT1 LIN9 SRSF4 EEF1D GCLM ANKRD12
FBXW7 CCT3 CKAP5 SFSWAP CERT1 RNF111 TAF2 ESRRB CDH12 REV3L ZBTB35 VAPA PROC LMBR1 SLC6A6 SEPTIN6 FAM222B TTC3 NR3C1 DCAF10 PDE3B VPS13A SLC30A9 ACSS2 DOCK11
CBFA2T2 ATG10 MEIOB TNPO3 NLK MIA3 EIF5B EGLN1 RPL15 STRN3 SLC2A3 MOB3B ZNF292 RHBDD2 KTN1 SLC20A2 ZMYM2 CDK12 HMGCS1 ETNK1 FBH1 PPIL2 GDA BRWD1 RPL11
DNAJC7 FDPS UBE3C RBPJ SEMA4B PTPN7 SUPT3H SMARCC2 DTNBP1 FANCD2 PAICS LRP12 TXNIP AHDC1 TNPO1 HSPA9 UBE2L3 ELOF1 BCAP29 RC3H1 PPARGC1B TRIT1 EPC1 BUB1B IMMP1L
NRDC MICU1 WAC TFCP2 CLCN3 TSC22D2 RBM33 TMEM116 GNL2 RBM20 QRICH1 MPC1 BCL2L1 MTFR1 ZNF846 AP2B1 ABL2 PHKB MAP4K4 UBTF GPHRA MON2 JARID2 VPS13B CTSC
FAM168B PTH2R ACBD6 ARHGAP18 TACC3 MTREX NRF1 MAP3K4 PHIP PTGER3 LCORL UBE2J2 HIRA FASTKD1 ATXN7L1 NASP RLF TMC6 SCLT1 PCNX4 RAB11FIP3 CDKAL1 TRRAP RFWD3 NVL
SQLE DNAJC1 INTS10 RPL29 ETF1 PAIP2 ENOSF1 TRAPPC12 TMEM209 DDX46 PRMT7 NEB RBL1 ELOVL5 NAT10 KPNA6 POLR2B YY1AP1 RPRD1A ZFR AATF UQCRC2 BLTP1 ADGRV1 SCFD1
ITGB3BP TTC7B CHPT1 ATP6V0A2 COA1 RHOT1 CARS1 PUM1 MLXIP XPO4 PPA2 SMCHD1 NPM1 CYFIP1 ITGB5 TENT2 SETD2 SSH2 COMMD10 ZC3H13 SLC13A3 SPRED2 PCDH9 FNDC3B CUL1
PSMD1 AHCTF1 HBS1L SENP1 AARS1 FASN ECPAS ITFG2 ABHD18 KDM6A ADAMTS3 MYO9A NCOA3 NEK1 ARIH2 ASH2L FRRS1 MEF2A TNKS NGLY1 CCDC57 RC3H2 TYW1B ZFPM1 CEP85
THEM4 SEMA3A SDHAF3 CPEB1 BSDC1 PPARD JAK2 PDPK1 GLYR1 PIK3C2A MARCHF6 UBE3A GAPVD1 ACLY NOL10 TBL1X STK40 LRPPRC PTCD3 KMT5B PIAS1 DNAH14 RRAS2 ZNF638 LRP8
NUP42 CHD8 ADIPOR2 GIGYF2 ZNF326 PPP6C OSBP PARD3 EHBP1 METTL8 NCAM2 SLC25A12 RPS4X NCOA6 AK1 RPRD1B ATP13A2 AFF4 MOB1B ABHD5 MARCHF7 CD46 GDF15 PPHLN1 TMEM63A
CLIC4 FTH1 RFX2 DCBLD2 LDHA CAPZA2 TMEM161A BMPR2 RANBP2 ODF2 PPIG PTBP2 GABPB1 PARVB SCAND3 EIF3H FAM13B HEATR5B PPIA TRIP11 ERCC8 MBOAT7 INPP5B TBCE TJP1
ELOVL6 TMED5 USP9X TRAPPC10 PRRC2C OCIAD1 DNM1L XRCC4 PPME1 SREBF2 CD59 RERE PTPRB SRRM2 GMDS SERINC3 DDHD2 SELENOF UIMC1 METAP1 VOPP1 KANK2 ZHX3 STT3A EXOC3L2
EEF2K TBC1D15 HYCC1 PRKAR2B TOP2B HNRNPC SRP54 ZNF526 NDUFV1 KCNK5 R3HDM2 EPRS1 PRR16 NMNAT1 IGF2BP3 TSPAN14 HSP90AA1 RPS12 TCF7L2 MECR OGDH MTHFD1L NF1 EIF2S3 DCHS2
SINHCAF CCT8 WDR33 SF3B3 RNF40 CHD1 MAU2 KLHDC10 THAP4 PMPCA CHST11 RPL22 CSNK2A2 CR1L DHX15 PITRM1 ANKLE2 CDC25C SRRM1 GMEB1 FXR1 ACTN4 H2AZ2 PRDX5 EFR3A
